Organism: Homo sapiens
Source: Enrichr library LINCS L1000 Chem Pert
Set type: genes differentially expressed after treatment with a drug or compound
Resource: https://clue.io/

Up-regulated or higher (75):
GSTA4 MEG3 C2CD5 BASP1 PLCB4 GLRX ARMCX1 PROM1 FOXO4 ANXA6 MT1F LTA4H TLE1 MT1E PEG3 SOX4 SLC11A2 AGT ABAT NREP SERPINF1 PRDX2 IRS2 MAGEA6 RASSF4
PXDN ABCC6 MAGEA3 APOLD1 DAPK1 ANKRD10 SLC1A4 RETREG1 NIPSNAP1 PDZK1IP1 BEX1 SIDT2 AOC1 COBL CDKN1C CFD TMEM176B EFNA1 OLFM4 NUPR1 RGS1 PHGDH RPS26 RARRES1 BZW2
CAPG MFAP5 MYL6B CLU SGCB ERBB2 PDZRN3 PNMA2 SERPINA1 GATA2 ALDH2 SLC19A2 MINDY1 TCF7L2 RPL31 IL17RB CFB PTCH1 PAN2 PCP4 OBSL1 TMT1A PLEKHB1 TST IMPA2

Down-regulated or lower (58):
IFI16, CHST1, IGF2BP3, PIP, EREG, TCF4, HLA-DPA1, COL6A3, SRGN, CALML5, SDC1, CD74, FOSL1, DST, EGLN3, HPGD, TGFB1, CD58, EIF5A, THBS1, DUSP6, MICAL2, CYP1B1, UPK1B, NIBAN1,
TFPI2, PFKP, DHRS9, CLEC2B, COL6A1, NPTX2, GJA1, MALL, CSGALNACT1, YTHDF1, S100A9, AKR1C1, ALDH1A3, GPRC5A, TRIB2, TFAP2B, ANXA1, RNASE1, DUSP5, ARL4C, BTG3, CD9, AKR1C2, ELK3, S100A8,
KYNU, EMP1, SMAD3, STOM, CNN3, SCGB1D2, SCGB2A2, DKK3

Set: LJP007 HT29 24H-BMS-777607-10
